Silenced gene: UBALD1
Species: Homo sapiens
Database: CM4AI KOLF21J CRISPRi Gene Perturbation Atlas, Harmonizome

Up-regulated genes (224):
ACOT12, ACTA1, ADAM29, ADRB2, AIPL1, ALK, ALX4, AMPD1, ANKK1, ANKRD7, ANXA1, ANXA13, APBB1IP, ARPC2, ASB4, ASPA, ATP2B3, B3GALT2, B3GNT6, BRAT1, BTBD16, BTG4, C1QTNF8, C20orf202, C3AR1,
C4BPB, CACNA1S, CACNA2D4, CBY2, CCL5, CCM2, CCR8, CCR9, CD200R1, CD226, CDH2, CES4A, CIMAP1D, CLNK, CREB3L3, CSDC2, CSNK2A3, CXorf65, CYP1B1, DAND5, DCBLD2, DENND1A, DES, DHRS7C, DLK1,
DNAH10, DNAI7, DNASE2B, DRC11, DUOX2, DYNAP, DYNLRB2, DYTN, EBF2, EBLN2, ECM1, EDAR, EID2B, EIF3K, ERAP2, ERN2, ETV3L, EXTL1, F7, FAM107A, FAM153A, FAM25G, FLRT3, FNDC9, FTH1,
GABRA6, GAD1, GGT5, GGTA1, GJD4, GLO1, GNGT2, GOLGA6D, GP1BB, GPD1, GPR22, GPR25, GPRC5D, GRAP, GRAPL, H2BC8, H3-7, HACD1, HAS1, HAVCR1, HEG1, HLX, HOXB7, HTR1B, HTT,
ICAM2, IGF2BP2, IKZF3, IL25, IL31RA, IL6, INKA1, ISLR2, ISM2, ITGAD, KCNK15, KIF26A, KLK11, KLK14, KLK2, KPNA1, LEKR1, LHFPL7, LILRB5, LOC122526780, LOC124900192, LOC128125816, LRRC43, LTB4R2, LY6H,
MAB21L2, MEP1B, MOCS3, MRAP2, MYL10, NAT16, NDST4, NECTIN1, NEK7, NOTUM, NUDT3, OAS3, OC90, OR10G4, OR6J1, PAPPA2, PATL1, PCDHGA12, PCDHGA9, PDE6G, PDE7B, PDF, PGRMC2, PKDREJ, PLAC8,
PLCD4, PLXNB3, POLR3G, POTEJ, POU4F1, PROP1, PRR18, PRSS36, PSTPIP1, PTGDR2, PVRIG, RAD51AP2, RAET1E, RAMACL, RASGRP2, REC114, REELD1, RMP24, RNF217, RP1, RPL30, SCN8A, SCNN1G, SCRT2, SEC31A,
SEPTIN12, SERPINA11, SHISA8, SIGLEC10, SLC22A9, SLC34A3, SLC36A2, SLC38A8, SLFN11, SLFN12, SLITRK1, SLX1A, SOWAHA, SPATA20, SPHK1, SPINK6, SQOR, SYNE3, TAFA4, TAL2, TAS1R2, TDRD6, TIGD3, TMEM132D, TMEM236,
TMEM59L, TMOD4, TNC, TNFSF18, TOMM20L, TPPP, TRIM36, TRIR, TRPM2, TSPAN16, TTC16, TTLL4, TUBA3E, TXNDC8, UBE2L5, USP4, VN1R1, WEE1, WFDC13, WNT7A, ZNF257, ZNF407, ZNF577, ZSWIM2
